# High-Throughput Exploration Akt1 Granulosa GSE130187 1

Organism: Mus musculus
Source: Enrichr library RNAseq Automatic GEO Signatures Mouse
Set type: genes differentially expressed between conditions of a GEO RNA-seq study

Up-regulated or higher (250):
Fbxl4, Dnai4, Pik3cb, Rtf1, Tbl1xr1, Gm11620, Ptpn3, Dclk2, Dsn1, Wdr37, Syde2, Zfp426, Tbc1d9, Itgb2, Npr3, Dnaaf9, Ppp1r18, Usp25, Slco1a8, Mdc1, Scamp1, Zfp553, Plcxd2, Gm13690, Stoml3,
Slc25a27, Slc22a14, Gm7972, Fxyd4, Vsig10, Gm43064, Znrf3, Ssh1, Rcan2, Klf11, Mex3b, Kif5c, Gm10171, Ccdc122, Lats2, Pdgfd, Fsd1l, Trp53bp2, Chd7, Efcab5, Vcam1, Knop1, Mapk8, Exd2, Vwa5a,
Ccnj, Fbxo10, Dock10, Btg2, Bcl7a, Tmem200a, Jarid2, Smad3, Seh1l, Spata1, Ctso, Elmod1, Styx-ps, Snx33, Agbl3, Usp43, H1f5, Xdh, Stard13, Nabp1, Col26a1, Dnah17, Slc27a6, Phactr2, Itga10,
Slfn8, Akt3, Styk1, Kbtbd2, Nlrp3, Gpr68, Snx16, Ptprj, Mical2, Camsap3, Zfyve9, Gm18733, C2cd5, Sec24b, Bclaf3, Tdrd7, Adgrg6, Zbtb46, Zc3h6, Olfml2b, Ccar2, Lancl3, Mpeg1, Zpld1, Pgm2l1,
Nemp1, Pi15, Snx30, Cytip, Lbh, Tlr3, Ets1, Dsp, Dusp16, Tmem131l, Vsx2, Snx18, Asxl3, Fbxw7, BC016579, Itpr3, RP23-325D10.3, Dennd4b, Gm3883, Matcap1, Ccdc171, Spart, Gm12291, Ank2, Zbtb18,
Tmem170b, Fam13c, Vps54, Odf2l, Spast, Jag1, Dsc2, Mapk4, Mob3b, Rab8b, Pag1, Trim30d, Abhd3, Slc51a, Hspa12a, Gab1, Oga, Cntnap5a, Dapk1, Zfp809, Otud7b, Lgals8, Ncoa5, Ccdc112, Foxj3,
Cdk19, Arrb1, Slc10a2, Frk, Dusp10, Irf2, Uhmk1, Klhl6, Lmo7, Chic1, Syt11, Osbpl3, Tmem65, Uhrf2, Pamr1, Slc4a4, Peg3, Tead4, Tmem95, Tbc1d23, Tpk1, Or2v1, Mmp12, Tmem71, Psme2b,
Plekha4, Tek, Nol4l, Ncam2, Dock3, Tlr4, Gm43058, Nsun3, Gm28437, Necap1, Bend7, Tgtp1, Amn1, Zbtb10, Kcnh7, Cpap, Hif1an, Csnk1g3, Elmod2, Bcl6, Rin2, Daam2, Bach1, AI464131, Wee1,
Dennd11, Clca3a1, Kcnab1, Tdo2, Kif2a, Ahrr, Plcg1, Alcam, Cflar, Vopp1, Cldn12, Abca4, Dnhd1, Adgra2, Dnmt3b, Sec16b, Gm12185, Cdyl, Atxn7l3, Srgap2, Kif3c, Scn5a, S100pbp, Angel1, Slc60a2b,
Avl9, Zfp180, Gm15470, BC021767, Map7d2, Klf4, Ninl, Zfp740, Bcl2, Gpr137b, Mylk3, Septin10, Slc25a40, Slc6a15, Kdr, Pik3ip1, Cdhr1, Gbp7, Iffo2, Ankrd49, 9930111J21Rik2, Rnf38, Enpep, Veph1, Zfp652

Down-regulated or lower (250):
Msmo1, Pgpep1, Tmem184a, Dlk2, Jsrp1, Fbxw5, Galnt16, Polr3g, Spp1, Sptbn4, Ran, Ddit4, Mtfr2, Pam16l, Abhd6, Sesn2, Sh2d3c, Npl, Rab40b, Mcfd2, Xbp1, Snca, Ttyh1, GM43796, Inha,
Oat, Nr1h2, Plekhb1, Ube2ql1, Hnrnpab, Sema4f, Slc2a1, Foxo6, Spcs2, Ttc4, Shisa8, Fbln1, Hsd3b1, Rem2, Zfp513, Slc35a2, Alas1, Slc27a4, Nme1, Cntnap2, Tspan13, Mtrfr, Fdft1, Tuba8, Vps25,
Reep6, Fetub, Tmem141, Mcm5, Ptn, Scarb1, Tcf7l1, H2-Ab1, Akr1b1, Gpsm2, Crabp2, Ddx4, Btd, Gm29668, Gch1, Plod1, Foxa2, Gng7, Slc25a10, Chpf, Ihh, Slc17a9, Rhoj, Mogat2, Nrbf2,
B4galt7, Fkrp, Smim10l2a, Tmem39a, Tmem150a, Cmc2, Akt1, Rpl17-ps9, Mettl22, Crtap, Cdc42se1, Spsb4, Brinp2, Comp, Gpx3, Hopx, Fstl3, Kdelr3, Pgbd5, Rtn4rl1, Rps15a-ps7, Ssr1, B3gnt9, Tmem18, Ube2g2,
LHFP, Creld1, Csdc2, Etnk2, Efna3, Tmem51, Fiz1, Fam221a, Traf1, 1700123O20Rik, Mgst1, Tuba4a, Cutc, Igfbp3, Lrrn2, Ethe1, Rnf121, Taf1c, Ddx49, Hsd17b1, Cnppd1, Tmem45a, Creb3l3, Nelfa, Rasd1,
Aard, Fdx1, Orai1, Zcchc10, Gm13461, Idi1, Cox6b2, Nudt4, Qpctl, Htra3, Btc, Rab27a, Gm2a, Ppp1r1a, Bola3, Sgcb, Hacd1, Dnd1, Slc68a1, Sod2, Rbpms2, Fndc5, Ctsl, Selenof, Ube2d-ps,
Ntf5, P4hb, Acaa1b, S1pr2, Nme5, Scara5, Chst8, Smpx, Gm16409, Vcpkmt, Lctl, Whrn, Qrfprl, Ehbp1l1, Hck, Rpusd1, Fgf9, Mdfi, C1qtnf4, S1pr5, Smim3, Yipf1, Aagab, Sec23b, Clec2h,
Calr, Pcp4l1, Marcksl1, Mvk, Cdo1, Maged1, Mrpl10, Ctsh, Pcbd1, Rnf8, Rhpn2, Map3k6, Bcam, Tcfl5, Mvd, Cbs, Fam20c, Slc16a1, Ppp1r13l, Eno3, Dolpp1, Ak1, Med21, Adh1, Aprt,
Trap1, Hebp1, Arsa, Gm16470, Sfrp4, Timp2, Itpk1, Zc3h12a, Coq9, Wnt4, Glrx, Hoxc5, Serpine2, Asrgl1, Rgs2, Fkbp14, Ccnd3, Litaf, Arf2, Unc45a, Khdrbs3, Nppc, Nap1l5, Rprm, Abhd8,
Rfng, Ccdc69, Tmem129, Cnga1, Rnf19b, Acaa1a, Oaf, Slc16a11, Ppp1r3d, Pcyt2, Gpc1, Lpar1, Nbdy, Nell1, Cyp11a1, Crem, Slc25a26, Edn2, Dmpk, Chmp1a, Pofut2, Gal3st1, Fhl3, Trpv2, Cklf

Study: GSE130187
